Gene set: GPR101 knockdown 96h A375
Species: Homo sapiens
Database: Enrichr library L1000 Kinase and GPCR Perturbations
Set type: genes differentially expressed after knockdown, knockout, mutation or overexpression of the named gene
Resource: https://clue.io/

Up-regulated or higher (300):
ACKR2, ACSL3, ACTN3, ADAMTS12, ADAMTS6, AFDN, AMELY, ASB1, ATP8B3, AVPR1A, B3GALT1, BAG5, BMP4, BMPR2, BPY2, BTBD7, BTNL2, CA7, CA8, CAPN9, CARF, CCDC177, CCL1, CCR9, CD300C,
CDADC1, CDON, CELA3A, CHP2, CLEC16A, CLSPN, CNOT4, COL19A1, COQ8B, CREB3L1, CRHR1, CRHR2, CRKL, CRLF2, CRYBB1, CSPP1, CSRNP2, CSRNP3, CTAGE1, CYLC2, CYP2U1, CYP4A22, DCAF4, DHX15, DIAPH2-AS1,
DKFZP434C153, DMC1, DNAJB6, DOC2A, DOHH, DOK5, DOP1A, DRD5, EEA1, EEF2, EGR4, EML1, EN1, ENTREP2, EOGT, EPB41L5, EPHB3, ERC1, ERICH1, FAM13C, FAM204A, FCGR1A, FGF22, FLJ11292, FLT1,
FN3K, FOXD3, FSHR, FUT5, GARNL3, GFM1, GHRH, GNB3, GPATCH2L, GPATCH4, GREB1, GRIK1, GRIN2B, GTPBP10, GUCY1B1, H2AP, H2BC11, H3C10, HAO1, HEBP1, HECW1, HES2, HNRNPM, HR44, HRH4,
HUWE1, ICOSLG, IFNA1, IFNA17, IFNA21, IFNA7, IGSF9B, IL18BP, IL19, IL1B, IL9R, INE1, IRAG2, ITIH4, KCNG2, KCNJ10, KCNJ13, KCNK13, KIAA0509, KIAA1549L, KIAA1614, KIAA1654, KIF17, KMT2D, KRTAP2-4,
KRTAP4-7, LATS1, LCOR, LGI1, LMAN1L, LOC100093698, LOC100130354, LOC100272228, LOC100294145, LOC220077, LOC389906, LOC647070, LOC92249, LRIG2, LRRC19, LRRC36, MAGEC3, MAN1A2, MAP3K9, MAPK4, MAPK8IP1, MARK4, MC5R, MCFD2, MCHR1,
MEF2A, MMP27, MMP28, MOCS1, MPPED1, MSH4, MSI1, MT4, MTHFSD, MTRF1, MYB, MYH15, N4BP2L1, N4BP2L2-IT2, NAG18, NALF2, NFKBIE, NMBR, NOVA2, NPVF, NR2C1, NSUN7, OR10H2, OR11A1, OR12D3,
OR1A2, OR1E1, OR2C1, OR2F1, OR3A1, OR7C1, OVOL1, P2RX3, PAPOLG, PAX4, PCDHGB6, PCDHGC3, PCGF3, PDE12, PDE4C, PDE6B, PDE7B, PDYN, PKD2L2, PLA2R1, PMFBP1, PMS2P4, POFUT2, POGZ, POLRMT,
PPBPP2, PPIAL4A, PPM1E, PPP4R4, PRAMEF12, PRDM2, PRG3, PRKACA, PRPF40A, PRR11, PSORS1C1, QSOX1, RAD21L1, RADX, RAI14, RANBP17, RAPGEF3, RASSF8, RGS12, RNASE1, RNF17, RO60, ROBO1, RPA4, RPUSD2,
RRH, RS1, RUSC2, SCN11A, SCN9A, SDS, SEC63, SEMA3A, SIKE1, SLC19A4P, SLC27A2, SLC7A4, SLC8A1, SLITRK5, SMG1, SNN, SNX13, SOX14, SPATA31F2P, SPATA7, SPIN2A, SPTBN5, SSTR4, ST3GAL1, ST8SIA3,
STAG3L1, STAU2, STC1, STX6, SYT12, TBR1, TBX1, TBX5, TBXA2R, TCF20, TET3, TF, TGFA, TGFB1, THPO, THRB, TMEM74B, TMEM8B, TMOD2, TNFSF8, TNNI3K, TNPO2, TPH1, TRHR, TRIL,
TRPC7, TSBP1, TSR1, URB1, USP22, VANGL1, VPS53, WRNIP1, XIAP, ZBTB35, ZBTB6, ZC3H7B, ZEB1, ZNF132, ZNF154, ZNF221, ZNF471, ZNF500, ZNF589, ZNF623, ZNF654, ZNF780B, ZNF81, ZNF816, ZNF93

Down-regulated or lower (300):
NIPA2, KIFC3, ING1, GCC1, PRPH, TMEM184C, GIT1, ALG3, MRM1, SEMA4A, CORO1C, UBE2NL, YME1L1, NUDT18, CERS4, ZNF747, SETD1A, INTS3, PKN2, TUBA1B, ZNF200, THADA, LMO1, BNIP1, GIN1,
SSNA1, ZNF672, CUL5, CXCL8, ZNHIT2, KRT17, TRPC2, NBR1, SPR, GTF2H5, ANXA7, MAP3K19, SULT4A1, C8B, RIC8B, MAK16, DCAF11, PUS7L, C1GALT1, RAB3IL1, ORMDL2, TMEM212, ERMAP, WSCD2, TMUB2,
ACADS, ITGAM, ZNF410, TCF15, SLC2A8, GJB1, LSM1, TMCO1, EGLN2, XPA, NDUFA9, LOC100507284, SLC16A8, RPL36AL, RCHY1, CDH22, SNRPG, MPP3, USP7, APBB3, WDCP, CAPN10, DOLK, RNH1, GUCA1B,
MRPS16, SLC35F6, IFIT5, DECR2, C1QBP, RPS15A, SLC49A3, RPS6KA4, UBL4A, CDK13, WAS, FEV, COPS6, MTMR4, PSME3, ARIH2, LYRM9, RPS24, FKBP2, TOM1, KLC1, WDR83OS, CCL13, ANXA2, BIN3-IT1,
PAX7, OR5I1, VCP, FIS1, RPL19, TEFM, CYB561D2, FHL3, CDC27, VBP1, POLQ, LGALS13, PAK4, AUNIP, FAM66D, BAP1, PDGFRB, FAM168A, CT55, RAF1, CNGB3, KAT8, ALDH3A1, MMP25, CACNG5,
KRT37, PIGN, KBTBD4, SPX, GP1BB, PEX19, UBOX5, BCAS3, C12orf43, HOXA10, PIGC, CRYZ, TTC28, SCARB1, MYO19, MRPL17, ZNF629, ZNHIT1, NME8, TYW1, MIR600HG, AGO1, DNAJB12, KCNK7, C19orf53,
ABHD14A, HSPA8, SLC5A2, SLC6A4, UCP3, UTP11, GGCX, ZMIZ2, CRYGC, KIAA0586, SSBP1, LGALS1, STARD8, TMEM109, TUFM, LMX1B, PLEKHM2, PSMD14, UBAP1, LOC644450, CCDC9, EPB41L2, LARP4, RPN1, SLC13A4,
UQCR10, SRSF7, OSGEPL1, RPP38, SF3A3, COX8A, CDK20, P4HA2, CFAP69, IQCB1, MYL10, POLR2L, DKKL1, PHLDB1, RCC1L, HNF1B, SPATA20, CDC42EP4, UQCRQ, KAZALD1, CDKN2B, SYNRG, ADCK2, WASHC3, PPP6R1,
NUDT6, GLE1, ADAMTSL4, SCAMP2, UBA7, KSR1, PCIF1, C2CD5, CLBA1, NAGA, NDRG3, MPV17, MRPL16, COA1, MUL1, NENF, PEF1, BAZ2A, TRIM62, ZNF639, RPL27, SLC12A3, OXT, IDE, RABL3,
TMEM97, GTPBP4, TIMM9, WDR37, TIMM23, DDX23, PIGA, DBR1, DPAGT1, DMTN, ZBTB14, AREL1, CCDC6, TSNAX, PARG, EEF1A1, HARS1, RECQL5, RPL39, APEX1, VWA8, CAVIN2, CNP, ZC2HC1C, CGREF1,
NRDC, HTR6, NUDT9, JADE2, USP8, CEP76, ASPSCR1, CZIB, TNF, COPB2, ASAP3, MYLK3, RSAD1, DCLRE1A, YBX2, SAR1A, SNAPC5, SERPINB6, ECHDC1, PEX3, ZNF212, CLCN5, FOLR2, PIN1, STOML1,
TOP1, CNOT1, CFL1, TBC1D2, DRG1, FAM110D, GNPDA1, GOSR2, STAT5B, MKRN2, KCNQ1, HCFC1, RRP8, MOSPD3, SRSF3, COPS8, HAND2, TWF2, HARS2, TMEM127, RPL23A, HNRNPR, KMT5A, PSMA6, LGALS14
